Organism: Homo sapiens
Source: Harmonizome dataset Carcinogenome Chemical Perturbation Carcinogenicity Signatures
Set type: small molecule perturbation
Association: gene-small molecule perturbation associations by differential expression of gene following small molecule perturbation
Measurement: gene expression by L1000 assay

Increased expression (37):
- IKBKE (inhibitor of nuclear factor kappa B kinase subunit epsilon)
- PHKA1 (phosphorylase kinase regulatory subunit alpha 1)
- PLEKHJ1 (pleckstrin homology domain containing J1)
- CASP10 (caspase 10)
- AKT1 (AKT serine/threonine kinase 1)
- FCGBP (Fc gamma binding protein)
- NALF2 (NALCN channel auxiliary factor 2)
- GTPBP8 (GTP binding protein 8)
- TRAT1 (T cell receptor associated transmembrane adaptor 1)
- CHI3L2 (chitinase 3 like 2)
- SLC6A5 (solute carrier family 6 member 5)
- DND1 (DND microRNA-mediated repression inhibitor 1)
- TSHR (thyroid stimulating hormone receptor)
- G6PC2 (glucose-6-phosphatase catalytic subunit 2)
- TMEM109 (transmembrane protein 109)
- CD8A (CD8 subunit alpha)
- PHF20L1 (PHD finger protein 20 like 1)
- HYOU1 (hypoxia up-regulated 1)
- DCHS2 (dachsous cadherin-related 2)
- CDC25A (cell division cycle 25A)
- DRP2 (dystrophin related protein 2)
- RRH (retinal pigment epithelium-derived rhodopsin homolog)
- CD1B (CD1b molecule)
- KIF5A (kinesin family member 5A)
- ERCC4 (ERCC excision repair 4, endonuclease catalytic subunit)
- LPAR6 (lysophosphatidic acid receptor 6)
- ZNF280A (zinc finger protein 280A)
- PDZK1IP1 (PDZK1 interacting protein 1)
- ASIC1 (acid sensing ion channel subunit 1)
- MAP3K19 (mitogen-activated protein kinase kinase kinase 19)
- LAX1 (lymphocyte transmembrane adaptor 1)
- MAN1C1 (mannosidase alpha class 1C member 1)
- COLGALT2 (collagen beta(1-O)galactosyltransferase 2)
- TRIM66 (tripartite motif containing 66)
- ATP12A (ATPase H+/K+ transporting non-gastric alpha2 subunit)
- DIPK2B (divergent protein kinase domain 2B)
- INHBC (inhibin subunit beta C)

Decreased expression (9):
SLC25A13, ADH5, SLC35F2, PDLIM1, NT5DC2, SESN1, FSTL3, PER1, AGL

Set: CRCGN015_HEPG2_48H:N04
naphthalene 99.3 um perturbation at 48 h in HEPG2 (Carcinogenome)
